Organism: Homo sapiens
Source: Enrichr library LINCS L1000 Chem Pert
Set type: genes differentially expressed after treatment with a drug or compound
Resource: https://clue.io/

Up-regulated or higher (132):
- ACTG1 (actin gamma 1)
- ADAM10 (ADAM metallopeptidase domain 10)
- ADH5 (alcohol dehydrogenase 5 (class III), chi polypeptide)
- ADSL (adenylosuccinate lyase)
- AGPAT2 (1-acylglycerol-3-phosphate O-acyltransferase 2)
- AKR1C2 (aldo-keto reductase family 1 member C2)
- ALDH1L1 (aldehyde dehydrogenase 1 family member L1)
- ALOX5AP (arachidonate 5-lipoxygenase activating protein)
- AP1M2 (adaptor related protein complex 1 subunit mu 2)
- AP1S1 (adaptor related protein complex 1 subunit sigma 1)
- AP2S1 (adaptor related protein complex 2 subunit sigma 1)
- APEH (acylaminoacyl-peptide hydrolase)
- APOE (apolipoprotein E)
- ARHGEF3 (Rho guanine nucleotide exchange factor 3)
- ASCL3 (achaete-scute family bHLH transcription factor 3)
- ASRGL1 (asparaginase and isoaspartyl peptidase 1)
- ATF1 (activating transcription factor 1)
- ATF4 (activating transcription factor 4)
- ATP2B1 (ATPase plasma membrane Ca2+ transporting 1)
- ATP6V1D (ATPase H+ transporting V1 subunit D)
- AURKB (aurora kinase B)
- BUB1 (BUB1 mitotic checkpoint serine/threonine kinase)
- C10orf95 (chromosome 10 open reading frame 95)
- C2CD5 (C2 calcium dependent domain containing 5)
- C5 (complement C5)
- CA14 (carbonic anhydrase 14)
- CACNG5 (calcium voltage-gated channel auxiliary subunit gamma 5)
- CALM1 (calmodulin 1)
- CAPN9 (calpain 9)
- CASP1 (caspase 1)
- CASP10 (caspase 10)
- CAV2 (caveolin 2)
- CBFA2T2 (CBFA2/RUNX1 partner transcriptional co-repressor 2)
- CBLL1 (Cbl proto-oncogene like 1)
- CCL25 (C-C motif chemokine ligand 25)
- CCND1 (cyclin D1)
- CD40 (CD40 molecule)
- CDC40 (cell division cycle 40)
- CDH3 (cadherin 3)
- CDHR1 (cadherin related family member 1)
- CDK6 (cyclin dependent kinase 6)
- CEBPD (CCAAT enhancer binding protein delta)
- CEP76 (centrosomal protein 76)
- CHRNA3 (cholinergic receptor nicotinic alpha 3 subunit)
- CHRNA9 (cholinergic receptor nicotinic alpha 9 subunit)
- CHRNG (cholinergic receptor nicotinic gamma subunit)
- CLEC4A (C-type lectin domain family 4 member A)
- CMKLR1 (chemerin chemokine-like receptor 1)
- COL19A1 (collagen type XIX alpha 1 chain)
- COL1A1 (collagen type I alpha 1 chain)
- COPS7A (COP9 signalosome subunit 7A)
- COPZ2 (coat protein complex I subunit zeta 2)
- CROCC (ciliary rootlet coiled-coil, rootletin)
- CRTC3 (CREB regulated transcription coactivator 3)
- CRY2 (cryptochrome circadian regulator 2)
- CYP2J2 (cytochrome P450 family 2 subfamily J member 2)
- DAPK1 (death associated protein kinase 1)
- DCAF10 (DDB1 and CUL4 associated factor 10)
- DENR (density regulated re-initiation and release factor)
- DICER1 (dicer 1, ribonuclease III)
- DLGAP4 (DLG associated protein 4)
- DMRT1 (doublesex and mab-3 related transcription factor 1)
- DNMT3L (DNA methyltransferase 3 like)
- DOCK6 (dedicator of cytokinesis 6)
- DTX3 (deltex E3 ubiquitin ligase 3)
- DUSP22 (dual specificity phosphatase 22)
- EDA (ectodysplasin A)
- EDEM3 (ER degradation enhancing alpha-mannosidase like protein 3)
- EPHA7 (EPH receptor A7)
- EPS8L1 (EPS8 signaling adaptor L1)
- ERLIN1 (ER lipid raft associated 1)
- ETV2 (ETS variant transcription factor 2)
- EZH1 (enhancer of zeste 1 polycomb repressive complex 2 subunit)
- FBXL12 (F-box and leucine rich repeat protein 12)
- FBXO9 (F-box protein 9)
- FER (FER tyrosine kinase)
- FERRY3 (FERRY endosomal RAB5 effector complex subunit 3)
- FOXRED2 (FAD dependent oxidoreductase domain containing 2)
- GBX2 (gastrulation brain homeobox 2)
- GLP2R (glucagon like peptide 2 receptor)
- GNAI3 (G protein subunit alpha i3)
- HDGFL3 (HDGF like 3)
- HEBP1 (heme binding protein 1)
- HEMK1 (HemK methyltransferase 1, mitochondrial release factors N(5)-glutamine)
- HEY1 (hes related family bHLH transcription factor with YRPW motif 1)
- HLTF (helicase like transcription factor)
- HNRNPH3 (heterogeneous nuclear ribonucleoprotein H3)
- HOMER2 (homer scaffold protein 2)
- HRC (histidine rich calcium binding protein)
- HSD17B11 (hydroxysteroid 17-beta dehydrogenase 11)
- IDH3A (isocitrate dehydrogenase (NAD(+)) 3 catalytic subunit alpha)
- ITGB3BP (integrin subunit beta 3 binding protein)
- JPT2 (Jupiter microtubule associated homolog 2)
- KIF5C (kinesin family member 5C)
- LAP3 (leucine aminopeptidase 3)
- LINC03124 (long independently transcribed non-coding RNA 3124)
- LOXL3 (lysyl oxidase like 3)
- MAIP1 (matrix AAA peptidase interacting protein 1)
- MNAT1 (MNAT1 component of CDK activating kinase)
- MPIG6B (megakaryocyte and platelet inhibitory receptor G6b)
- NOLC1 (nucleolar and coiled-body phosphoprotein 1)
- NOSIP (nitric oxide synthase interacting protein)
- NSUN5 (NOP2/Sun RNA methyltransferase 5)
- P2RY14 (purinergic receptor P2Y14)
- P2RY2 (purinergic receptor P2Y2)
- PDHX (pyruvate dehydrogenase complex component X)
- PLEKHH3 (pleckstrin homology, MyTH4 and FERM domain containing H3)
- POLD4 (DNA polymerase delta 4, accessory subunit)
- PPARG (peroxisome proliferator activated receptor gamma)
- PRKAG2 (protein kinase AMP-activated non-catalytic subunit gamma 2)
- PROS1 (protein S)
- PTK2B (protein tyrosine kinase 2 beta)
- PUDP (pseudouridine 5'-phosphatase)
- RAB15 (RAB15, member RAS oncogene family)
- RBCK1 (RANBP2-type and C3HC4-type zinc finger containing 1)
- REEP5 (receptor accessory protein 5)
- RENBP (renin binding protein)
- RETREG2 (reticulophagy regulator family member 2)
- RRAGA (Ras related GTP binding A)
- RSU1 (Ras suppressor protein 1)
- SDHAF3 (succinate dehydrogenase complex assembly factor 3)
- SHC1 (SHC adaptor protein 1)
- STUM (stum, mechanosensory transduction mediator homolog)
- TRAPPC3 (trafficking protein particle complex subunit 3)
- TRIM13 (tripartite motif containing 13)
- TSPAN3 (tetraspanin 3)
- UBE2C (ubiquitin conjugating enzyme E2 C)
- UNC93B1 (unc-93B1 regulator of TLR signaling)
- UTP25 (UTP25 small subunit processome component)
- VAV3 (vav guanine nucleotide exchange factor 3)
- VWA7 (von Willebrand factor A domain containing 7)
- WSB1 (WD repeat and SOCS box containing 1)

Down-regulated or lower (97):
ANXA2, CHRNA4, KLHDC8A, PAICS, COPB2, FXYD3, AEBP1, EFHC1, ADCK2, NTRK2, ASAP2, GNAS, H2AC4, CDC7, ADRB1, DPP6, COX6A1, ALOX12B, GUCY1A2, GPX7, ALOX12, BMPR2, C8orf44, C7, AMH,
COBLL1, BTBD7, DUSP7, FOLH1, CRB1, AHCYL2, GPAA1, COX5B, KLHL23, ARL1, KCND3, DPY19L2P2, TRIM2, ABCD1, ANKLE2, TRAM2, CLDN11, ANKHD1, H2AC6, SACK1E, ARIH1, ATF5, FASTKD1, ETF1, CHD9,
AMD1, PHC1, GP9, GNA11, CLINT1, BMP7, EED, EPB41L1, POP4, F2R, TENT5A, EID1, ACTB, STAT5B, HLA-DMA, HMGCS1, ADAM22, ATP2A3, IL16, IFNGR1, DCAKD, GAS7, ACOX1, TNIP1, ADAM5,
KIFBP, FMO5, GABPB1, LPGAT1, ARID3B, LSR, KNOP1, GABRG2, ARAP3, IKBKE, GABBR1, TARBP1, AGGF1, CCNK, COL11A1, ANKRD7, CES3, IQGAP1, EIF4EBP1, ACVR1B, LINC01565, COL4A6

Gene set: CPC011 PC3 24H-cerivastatin na-10.0
